BRD-K98245381
Homo sapiens, Harmonizome dataset LINCS L1000 CMAP Chemical Perturbation Consensus Signatures

Set type: small molecule perturbation
Association: gene-small molecule associations by differential expression of gene following small molecule perturbation
Measurement: gene expression by L1000 assay

Increased expression (40):
- TGFBR2 (transforming growth factor beta receptor 2)
- ITGB6 (integrin subunit beta 6)
- ETS1 (ETS proto-oncogene 1, transcription factor)
- EDN3 (endothelin 3)
- FGFR2 (fibroblast growth factor receptor 2)
- TERT (telomerase reverse transcriptase)
- SMCP (sperm mitochondria associated cysteine rich protein)
- ETV1 (ETS variant transcription factor 1)
- DST (dystonin)
- PYGL (glycogen phosphorylase L)
- DNAJC1 (DnaJ heat shock protein family (Hsp40) member C1)
- HSP90AA1 (heat shock protein 90 alpha family class A member 1)
- ALDH1A1 (aldehyde dehydrogenase 1 family member A1)
- SPDEF (SAM pointed domain containing ETS transcription factor)
- RASSF2 (Ras association domain family member 2)
- BMX (BMX non-receptor tyrosine kinase)
- RAB8B (RAB8B, member RAS oncogene family)
- CXCL9 (C-X-C motif chemokine ligand 9)
- SPP2 (secreted phosphoprotein 2)
- CDC42 (cell division cycle 42)
- CD2AP (CD2 associated protein)
- COBLL1 (cordon-bleu WH2 repeat protein like 1)
- USP10 (ubiquitin specific peptidase 10)
- BMP7 (bone morphogenetic protein 7)
- PTGIS (prostaglandin I2 synthase)
- CIAPIN1 (cytokine induced apoptosis inhibitor 1)
- SLC12A3 (solute carrier family 12 member 3)
- TNFSF18 (TNF superfamily member 18)
- EML2 (EMAP like 2)
- PLA2G2D (phospholipase A2 group IID)
- GTPBP4 (GTP binding protein 4)
- FGD6 (FYVE, RhoGEF and PH domain containing 6)
- HK2 (hexokinase 2)
- ACAT1 (acetyl-CoA acetyltransferase 1)
- RARB (retinoic acid receptor beta)
- LINC03124 (long independently transcribed non-coding RNA 3124)
- TMEM45A (transmembrane protein 45A)
- TRAK1 (trafficking kinesin protein 1)
- AGPS (alkylglycerone phosphate synthase)
- ABCF1 (ATP binding cassette subfamily F member 1)

Decreased expression (76):
- HS2ST1 (heparan sulfate 2-O-sulfotransferase 1)
- PCDH11X (protocadherin 11 X-linked)
- VPS28 (VPS28 subunit of ESCRT-I)
- NENF (neudesin neurotrophic factor)
- SIPA1L1 (signal induced proliferation associated 1 like 1)
- SMIM2 (small integral membrane protein 2)
- ZNF7 (zinc finger protein 7)
- ZNF362 (zinc finger protein 362)
- ARNT (aryl hydrocarbon receptor nuclear translocator)
- RAD21L1 (RAD21 cohesin complex component like 1)
- NDUFAF5 (NADH:ubiquinone oxidoreductase complex assembly factor 5)
- CALCR (calcitonin receptor)
- SHB (SH2 domain containing adaptor protein B)
- AIPL1 (AIP like 1 HSP90 co-chaperone)
- ATOX1 (antioxidant 1 copper chaperone)
- DCLRE1B (DNA cross-link repair 1B)
- ZNF234 (zinc finger protein 234)
- ITGAX (integrin subunit alpha X)
- EPOR (erythropoietin receptor)
- STUB1 (STIP1 homology and U-box containing protein 1)
- TNNT1 (troponin T1, slow skeletal type)
- ZNF623 (zinc finger protein 623)
- MRAP (melanocortin 2 receptor accessory protein)
- CNGA3 (cyclic nucleotide gated channel subunit alpha 3)
- ICAM4 (intercellular adhesion molecule 4 (Landsteiner-Wiener blood group))
- PNLIPRP1 (pancreatic lipase related protein 1)
- GABRG3 (gamma-aminobutyric acid type A receptor subunit gamma3)
- LGSN (lengsin, lens protein with glutamine synthetase domain)
- SLC18A1 (solute carrier family 18 member A1)
- SH2D3C (SH2 domain containing 3C)
- IFNA6 (interferon alpha 6)
- ALDH7A1 (aldehyde dehydrogenase 7 family member A1)
- TNFSF9 (TNF superfamily member 9)
- CD82 (CD82 molecule)
- NABP1 (nucleic acid binding protein 1)
- SRD5A3 (steroid 5 alpha-reductase 3)
- METTL22 (methyltransferase 22, Kin17 lysine)
- FKTN (fukutin)
- CCZ1B (CCZ1B vacuolar protein trafficking and biogenesis associated)
- RBM12B (RNA binding motif protein 12B)
- NFATC3 (nuclear factor of activated T cells 3)
- KALRN (kalirin RhoGEF kinase)
- UTS2 (urotensin 2)
- MSX2 (msh homeobox 2)
- GARNL3 (GTPase activating Rap/RanGAP domain like 3)
- NPLOC4 (NPL4 homolog, ubiquitin recognition factor)
- HDAC3 (histone deacetylase 3)
- OR7E24 (olfactory receptor family 7 subfamily E member 24)
- PAEP (progestagen associated endometrial protein)
- ZNF217 (zinc finger protein 217)
- HEATR6 (HEAT repeat containing 6)
- ZKSCAN1 (zinc finger with KRAB and SCAN domains 1)
- PIKFYVE (phosphoinositide kinase, FYVE-type zinc finger containing)
- SNX24 (sorting nexin 24)
- SIGLEC15 (sialic acid binding Ig like lectin 15)
- CARD14 (caspase recruitment domain family member 14)
- DELE1 (DAP3 binding cell death enhancer 1)
- ZBTB33 (zinc finger and BTB domain containing 33)
- PMM1 (phosphomannomutase 1)
- ADARB2 (adenosine deaminase RNA specific B2 (inactive))
- RUBCN (rubicon autophagy regulator)
- C11orf21 (chromosome 11 open reading frame 21)
- GRB7 (growth factor receptor bound protein 7)
- IL10RB (interleukin 10 receptor subunit beta)
- FAM135A (family with sequence similarity 135 member A)
- POLR2J4 (RNA polymerase II subunit J4 (pseudogene))
- PDIA2 (protein disulfide isomerase family A member 2)
- GSTZ1 (glutathione S-transferase zeta 1)
- CBLIF (cobalamin binding intrinsic factor)
- WFS1 (wolframin ER transmembrane glycoprotein)
- RAB8A (RAB8A, member RAS oncogene family)
- CPLANE1 (ciliogenesis and planar polarity effector complex subunit 1)
- ZNF79 (zinc finger protein 79)
- OR2B2 (olfactory receptor family 2 subfamily B member 2)
- IMPG1 (interphotoreceptor matrix proteoglycan 1)
- FMNL1 (formin like 1)
